CPC019 HEPG2 6H-BRD-K07005393-10.0
Homo sapiens, Enrichr library LINCS L1000 Chem Pert

Set type: genes differentially expressed after treatment with a drug or compound
Resource: https://clue.io/

Up-regulated or higher (84):
- NFKBIB (NFKB inhibitor beta)
- DBI (diazepam binding inhibitor, acyl-CoA binding protein)
- ATF1 (activating transcription factor 1)
- GBE1 (1,4-alpha-glucan branching enzyme 1)
- SLC3A2 (solute carrier family 3 member 2)
- IMPDH1 (inosine monophosphate dehydrogenase 1)
- ZRSR2 (zinc finger CCCH-type, RNA binding motif and serine/arginine rich 2)
- AVP (arginine vasopressin)
- GABBR2 (gamma-aminobutyric acid type B receptor subunit 2)
- UBR7 (ubiquitin protein ligase E3 component n-recognin 7)
- EIF2B3 (eukaryotic translation initiation factor 2B subunit gamma)
- EI24 (EI24 autophagy associated transmembrane protein)
- HACL2 (2-hydroxyacyl-CoA lyase 2)
- IFNAR1 (interferon alpha and beta receptor subunit 1)
- MVB12B (multivesicular body subunit 12B)
- OLFML2B (olfactomedin like 2B)
- EXOG (exo/endonuclease G)
- PRR5 (proline rich 5)
- HNRNPH3 (heterogeneous nuclear ribonucleoprotein H3)
- CRTAP (cartilage associated protein)
- CEP104 (centrosomal protein 104)
- INF2 (inverted formin 2)
- DLEC1 (DLEC1 cilia and flagella associated protein)
- LIMCH1 (LIM and calponin homology domains 1)
- COL10A1 (collagen type X alpha 1 chain)
- ATXN2L (ataxin 2 like)
- CCDC30 (coiled-coil domain containing 30)
- HSPA1L (heat shock protein family A (Hsp70) member 1 like)
- RRAGA (Ras related GTP binding A)
- TM4SF1 (transmembrane 4 L six family member 1)
- ITGA2B (integrin subunit alpha 2b)
- NDUFS3 (NADH:ubiquinone oxidoreductase core subunit S3)
- COPZ1 (coat protein complex I subunit zeta 1)
- DHX38 (DEAH-box helicase 38)
- NUP133 (nucleoporin 133)
- GATA2 (GATA binding protein 2)
- YME1L1 (YME1 like 1 ATPase)
- DTNA (dystrobrevin alpha)
- ARID4B (AT-rich interaction domain 4B)
- TRAPPC6A (trafficking protein particle complex subunit 6A)
- IGF1R (insulin like growth factor 1 receptor)
- ZNRF4 (zinc and ring finger 4)
- HTR5A (5-hydroxytryptamine receptor 5A)
- GNA11 (G protein subunit alpha 11)
- IPO9 (importin 9)
- ADRA1A (adrenoceptor alpha 1A)
- GPR161 (G protein-coupled receptor 161)
- NEU2 (neuraminidase 2)
- CLOCK (clock circadian regulator)
- KLHL26 (kelch like family member 26)
- IFNGR1 (interferon gamma receptor 1)
- ING1 (inhibitor of growth family member 1)
- ACAA2 (acetyl-CoA acyltransferase 2)
- NPRL3 (NPR3 like, GATOR1 complex subunit)
- PPP1R14B (protein phosphatase 1 regulatory inhibitor subunit 14B)
- HAVCR1 (hepatitis A virus cellular receptor 1)
- KIF15 (kinesin family member 15)
- NRXN2 (neurexin 2)
- USP6NL (USP6 N-terminal like)
- HMBS (hydroxymethylbilane synthase)
- PATJ (PATJ crumbs cell polarity complex component)
- TBX10 (T-box transcription factor 10)
- TJAP1 (tight junction associated protein 1)
- API5 (apoptosis inhibitor 5)
- CPNE6 (copine 6)
- C5 (complement C5)
- ZNF93 (zinc finger protein 93)
- CLN8 (CLN8 transmembrane ER and ERGIC protein)
- SNHG20 (small nucleolar RNA host gene 20)
- KDM4A (lysine demethylase 4A)
- CDC42EP1 (CDC42 effector protein 1)
- LSM14A (LSM14A mRNA processing body assembly factor)
- DTX2 (deltex E3 ubiquitin ligase 2)
- IL17RB (interleukin 17 receptor B)
- VEGFA (vascular endothelial growth factor A)
- TM9SF2 (transmembrane 9 superfamily member 2)
- NPR1 (natriuretic peptide receptor 1)
- TBC1D1 (TBC1 domain family member 1)
- ALG12 (ALG12 alpha-1,6-mannosyltransferase)
- ID4 (inhibitor of DNA binding 4)
- COCH (cochlin)
- PDIA5 (protein disulfide isomerase family A member 5)
- TAPBPL (TAP binding protein like)
- ADH5 (alcohol dehydrogenase 5 (class III), chi polypeptide)

Down-regulated or lower (39):
CEP57 EGLN2 SHB PNLIPRP2 CD44 SMG7-AS1 DR1 DHRS9 CLSTN1 C2orf72 APOC1 RPL39L RARB EHD1 PDIA6 CD164 RACK1 BMP15 CBFA2T2 ZNF821 RFX5 ATP6V0C ESS2 BEX4 ATP6V1E1
IGFBP1 NIPSNAP1 CDK10 BTC ST3GAL6 ECEL1 NR2F6 ZNF862 ASMT ZNF83 C6orf62 ARHGAP25 GOLGB1 HADHB
